Organism: Homo sapiens
Source: Enrichr library Kinase Perturbations from GEO
Set type: genes differentially expressed after knockdown, knockout, mutation or overexpression of the named gene
Resource: http://www.ncbi.nlm.nih.gov/geo/

Up-regulated or higher (300):
ABCB1 ACACB ADH6 AGR2 AIM2 AKAP9 ALX1 AMACR ANGPT2 APOC4 APOH AQP4 ARHGAP1 ARHGAP26 ARL6IP4 ARTN ASNS ATOH1 ATP5PD ATP9A ATRNL1 ATXN3 ATXN3L B2M BBLN
BCAS2 BCL2L2 BET1 BIN1 BLZF1 BMP1 BRD7P3 BRD8 BRINP1 BTF3 BTN3A1 BUD31 CA12 CALM1 CAMK2B CARD14 CASZ1 CAV2 CCL19 CD209 CD79B CDC14A CDC42BPB CDK13 CDK19
CHD5 CHST15 CLCA2 CLTCL1 COL21A1 COL5A2 COMMD3 COQ8A COX15 COX7A2 CPM CPVL CRYGD CSF2 CSF3R CSGALNACT2 CSTB CTNND1 CXCL2 CXCL5 CXCL8 CYLD CYP1B1 CYP2C9 CYP2E1
CYP4B1 DAGLA DCHS1 DCLK2 DCP2 DCT DCXR DDR1 DEFB1 DHFR DTNA EDF1 EFEMP1 EIF2D EIF3D EIF3K EPN3 EPS8 ERO1B ERP29 ETV5 FA2H FAM3C FGG FLJ11292
FMO2 FOXF2 FUCA1 FXYD3 FXYD5 FZD7 GARS1 GAS1 GBA3 GDF9 GINS2 GNAT1 GPM6B GPR176 GREM1 H4C4 HBB HBP1 HMGCL HMMR HOXD11 HR HSD17B1 IFNA21 IGFBP1
IGHA1 IL1R1 INS INTS15 ISCA1 JAK1 JMJD7-PLA2G4B KDM5B KIAA0586 KIR3DX1 KLHL24 LAMB1 LAMB2 LAMB4 LDLRAD4 LGALS4 LINC-PINT LOC220077 LOC440792 LOC642236 LOXL2 LRP2BP MAGI1 MAP2K5 MAPRE3
MARF1 MAU2 MCM3AP MCTP1 MECOM MIR9-1HG MIS18BP1 MON2 MPDZ MPZ MS4A2 MTMR8 MYH13 NABP1 NDE1 NEFL NF1 NIBAN1 NLGN4Y NMT2 NMUR1 NOX4 NPAT NR5A2 NRF1
NRP2 NSD2 NSL1 NTRK1 NUSAP1 NXF1 NXF2 OCRL ODF1 OGFOD2 OR6A2 ORC6 OSGIN2 OXA1L PADI4 PCNA PCSK5 PDCD1LG2 PDPK1 PEAK1 PHF7 PIGA PIK3R4 PKLR PLAUR
PLCL2 PLGLA PLSCR1 PMM1 PNLIPRP2 PNMA8A PON2 PPM1B PRKACB PRR11 PSD3 PSMB1 PSMB4 PSMD4 PTHLH PTPRO RAB6B RAC1 RFPL3S RIN3 RNF13 RPA3 RPL10A RPL10P2 RPL11
RPL15 RPL17 RPL18P11 RPL29 RPL3 RPL3P7 RPL4 RPS15A RPS20 RPS3A RPS6KA5 RPS9 RSL24D1 SCAND2P SCG3 SELENOF SH3BP2 SHOX SHTN1 SIK3 SLC22A11 SLC25A16 SLC25A3 SLC26A4 SLC4A10
SLC9A7 SND1 SOCS2 SOCS3 SOX21 SRD5A3 SRP14 SSR2 ST6GAL1 STX16 SULT2A1 SYNE1 TAF6 TAGLN3 TBCA TCAF1 TFAP2A TIMELESS TIMP2 TLE1 TMEM212 TMEM258 TMEM59 TMEM92 TNFRSF1B
TNFRSF4 TNFSF10 TNS1 TRADD TRERF1 TRIM2 TRMT112 TRMT5 TRPM1 TTTY2 TUT7 UBE4B UBXN1 UGT1A10 ULK4 UPK1B VIPR2 WAC YJU2B ZBED2 ZFPL1 ZNF236 ZNF33B ZNF675 ZNF79

Down-regulated or lower (299):
LCK, DRC3, TMEM144, GABRB2, GPR21, GNL3L, PTPN6, RHOF, EIF4G3, ISL1, HSPA9, GUCA1A, METTL1, NPM1, ITGA2, APOBEC1, TNNC1, GRB2, C1QBP, GM2A, ZNF143, FAM53B, ID3, POLR3K, MRPS31,
SRI, STON1, INO80B, DIAPH1, GCNT2, MAP2K4, RHBDD3, RAB33A, TLCD3A, LRRC59, ADAM19, IRAG2, ATP6V0D1, SLC5A6, SHQ1, UBE3A, B4GALT1, CLTC, EPHA4, DDB1, IL12RB1, NCR1, PSME3, MOGAT2, PSMA3,
ADH7, SFXN1, BCAN, NTN3, EIF5B, HSP90AA1, ACSL4, AHNAK, UBTF, LMOD1, MRPL18, COL11A1, CDV3, FBXO4, PDIA6, POLR2H, CORO1A, CD1C, HSPA14, ZNF207, HNRNPAB, ESR1, SC5D, PLCB4, MARCKSL1,
PPP1R16B, POU5F1P3, GJA8, CYCS, EIF3B, ARHGAP22, ARL4C, PSMB5, ZNF248, GALNT3, TSPAN32, DNTTIP2, RAB7A, MIOS, RPL36AL, SETX, CD72, HSPA8, TRAF3IP3, SDK2, SLC35D1, AKAP1, CSK, CFL1, EIF3J,
LAT, SSB, HLA-DOA, SLC11A2, CBX6, RARS1, SUMO3, ZMIZ2, MAPK1IP1L, NQO1, TOMM40, TAOK2, GDF5, UBAP2L, MFSD1, LYZL6, CDKL2, NSD1, PDE4DIP, IFI30, CCT4, ARPC4, GEMIN4, IGSF9B, NOC2L,
AMN, TBL3, MRPL15, CALR, CAMKK2, RUNX1, SERBP1, SCN1B, AAGAB, ROR2, ADCY3, RRP12, MAT2A, SIPA1L1, NSDHL, MYD88, PCDHGC3, MUM1, SET, ADORA2A, PAPOLA, ZNF26, RHOG, ZMYND8, OGFOD1,
KCND3, SRRM1, TTC9, TFRC, ACLY, SH2D3C, FBXL18, HSPD1, CLMN, SYNGR2, HNRNPDL, MACF1, TRMT1, TNFSF11, RAB14, MRPL20, ITGB3, BAZ1A, LASP1, MLEC, TOB2, SRRT, SPCS3, PML, SYPL1,
CHPF2, HMOX2, ADSL, ARID1A, ACTR3, ASPH, GDI2, ATF7IP, IKBKE, CPSF4, GUCY2C, GNAS, EMG1, PLEK, DNAJC2, LMO2, KDM4B, CINP, HAO1, BBOX1, MSN, CHD4, SRSF3, KPNB1, TIE1,
GSPT1, VPS54, FARSA, MPZL1, SLC34A1, SUCLG1, CLUH, AHSA1, PSD4, TRIM29, RBFOX2, MTCH2, ELL3, TNFSF9, SLC7A7, SEC62, CSPG4, LPCAT1, CTSC, CPQ, DDX39A, G3BP1, PFDN2, SDF4, COPS2,
PRPF18, SRSF2, TSN, ZSCAN2, TRIM58, TRAP1, LRRK1, MAPRE1, CCT6A, CBL, TMOD1, CCL4, FKBP15, KDELR2, STIP1, CHRNB4, MORF4L2, GPRIN2, ANP32A, SPIB, SCML1, HSPA5, CD9, SRPRB, PLA2G4A,
LILRA5, AMD1, PCBP1, SLC13A3, CLCF1, HNRNPR, HSP90B1, NCOA6, PNLIP, BCLAF1, SRSF1, CCL17, ANKH, RAB8B, CD53, SCN3B, EPN1, TRAPPC12, PRMT5, TMC6, TMEM97, SYNCRIP, DENND4B, TNPO2, XPO6,
TOR3A, CYBC1, TIMM17A, LBR, SZRD1, DESI1, PSMD11, E2F4, BCL11A, NOP16, PTEN, RCAN1, IGSF6, ISG20L2, RUFY1, SAA3P, PDGFRL, TIMM8B, RARA, ELF4, EXOSC2, TMX2, MYO1A, SELENBP1

Gene list: SYK_druginhibition_152_GSE34176
Study: GSE34176
